Organism: Homo sapiens
Source: Harmonizome dataset Tahoe Therapeutics Tahoe 100M Perturbation Atlas
Set type: drug perturbation
Association: gene-drug perturbation associations by differential expression of gene following drug perturbation
Measurement: gene expression by RNA-seq

Increased expression (100):
- GAPDH (glyceraldehyde-3-phosphate dehydrogenase)
- AREG (amphiregulin)
- HSP90AB1 (heat shock protein 90 alpha family class B member 1)
- HSP90AA1 (heat shock protein 90 alpha family class A member 1)
- VIM (vimentin)
- RPL3 (ribosomal protein L3)
- SERPINB2 (serpin family B member 2)
- EEF2 (eukaryotic translation elongation factor 2)
- ACTG1 (actin gamma 1)
- ANXA1 (annexin A1)
- HSPB1 (heat shock protein family B (small) member 1)
- PABPC1 (poly(A) binding protein cytoplasmic 1)
- ATP5F1B (ATP synthase F1 subunit beta)
- CPOX (coproporphyrinogen oxidase)
- CALR (calreticulin)
- SEMA3A (semaphorin 3A)
- NACA (nascent polypeptide associated complex subunit alpha)
- HMGA2 (high mobility group AT-hook 2)
- ITGBL1 (integrin subunit beta like 1)
- TXNRD1 (thioredoxin reductase 1)
- TIPARP (TCDD inducible poly(ADP-ribose) polymerase)
- LDHB (lactate dehydrogenase B)
- TPM3 (tropomyosin 3)
- RACK1 (receptor for activated C kinase 1)
- RAB6A (RAB6A, member RAS oncogene family)
- SRRM2 (serine/arginine repetitive matrix 2)
- NCEH1 (neutral cholesterol ester hydrolase 1)
- IGF2 (insulin like growth factor 2)
- PDK4 (pyruvate dehydrogenase kinase 4)
- PCDH9 (protocadherin 9)
- SCD (stearoyl-CoA desaturase)
- RPS12 (ribosomal protein S12)
- RPS3 (ribosomal protein S3)
- PDIA6 (protein disulfide isomerase family A member 6)
- KRR1 (KRR1 small subunit processome component)
- ANKRD12 (ankyrin repeat domain 12)
- RPS4X (ribosomal protein S4 X-linked)
- SET (SET nuclear proto-oncogene)
- TUBA1B (tubulin alpha 1b)
- LOC112694756 (uncharaterized LOC112694756)
- RHOA (ras homolog family member A)
- TFPI (tissue factor pathway inhibitor)
- JMJD1C (jumonji domain containing 1C)
- FTL (ferritin light chain)
- INTS6 (integrator complex subunit 6)
- PFN1 (profilin 1)
- CLDND1 (claudin domain containing 1)
- TPI1 (triosephosphate isomerase 1)
- LOC102724023 (glutamine amidotransferase class 1 domain containing 3B)
- DPYD (dihydropyrimidine dehydrogenase)
- PDE4D (phosphodiesterase 4D)
- SESN2 (sestrin 2)
- PDGFC (platelet derived growth factor C)
- BNIP3L (BCL2 interacting protein 3 like)
- POTEF (POTE ankyrin domain family member F)
- KMT2D (lysine methyltransferase 2D)
- FOSL1 (FOS like 1, AP-1 transcription factor subunit)
- GCG (glucagon)
- SMC1A (structural maintenance of chromosomes 1A)
- HDGF (heparin binding growth factor)
- TMEM41B (transmembrane protein 41B)
- N4BP2L2 (NEDD4 binding protein 2 like 2)
- RPS26 (ribosomal protein S26)
- H1-5 (H1.5 linker histone, cluster member)
- SUPT16H (SPT16 homolog, facilitates chromatin remodeling subunit)
- EGLN1 (egl-9 family hypoxia inducible factor 1)
- CSMD1 (CUB and Sushi multiple domains 1)
- LEKR1 (leucine, glutamate and lysine rich 1)
- NDUFV2 (NADH:ubiquinone oxidoreductase core subunit V2)
- CCT7 (chaperonin containing TCP1 subunit 7)
- CYP1B1 (cytochrome P450 family 1 subfamily B member 1)
- GJA1 (gap junction protein alpha 1)
- AHR (aryl hydrocarbon receptor)
- AP2M1 (adaptor related protein complex 2 subunit mu 1)
- ARRDC3 (arrestin domain containing 3)
- DSPP (dentin sialophosphoprotein)
- PDCD5 (programmed cell death 5)
- ITGB1 (integrin subunit beta 1)
- ENAH (ENAH actin regulator)
- UBC (ubiquitin C)
- MKI67 (marker of proliferation Ki-67)
- EGR1 (early growth response 1)
- FKBP4 (FKBP prolyl isomerase 4)
- MCL1 (MCL1 apoptosis regulator, BCL2 family member)
- NFAT5 (nuclear factor of activated T cells 5)
- NR2F1 (nuclear receptor subfamily 2 group F member 1)
- EPHA5 (EPH receptor A5)
- RPS7 (ribosomal protein S7)
- NIBAN1 (niban apoptosis regulator 1)
- CAP1 (cyclase associated actin cytoskeleton regulatory protein 1)
- MTHFD2 (methylenetetrahydrofolate dehydrogenase (NADP+ dependent) 2, methenyltetrahydrofolate cyclohydrolase)
- SS18 (SS18 subunit of BAF chromatin remodeling complex)
- KTN1 (kinectin 1)
- MMP16 (matrix metallopeptidase 16)
- RIMKLB (ribosomal modification protein rimK like family member B)
- LYPLA1 (lysophospholipase 1)
- RSU1 (Ras suppressor protein 1)
- NFE2L1 (NFE2 like bZIP transcription factor 1)
- EEF1G (eukaryotic translation elongation factor 1 gamma)
- DDOST (dolichyl-diphosphooligosaccharide--protein glycosyltransferase non-catalytic subunit)

Decreased expression (100):
- NLGN1 (neuroligin 1)
- MMP12 (matrix metallopeptidase 12)
- CELF2 (CUGBP Elav-like family member 2)
- DST (dystonin)
- TMSB10 (thymosin beta 10)
- PCDH7 (protocadherin 7)
- HNRNPA2B1 (heterogeneous nuclear ribonucleoprotein A2/B1)
- PPP6R3 (protein phosphatase 6 regulatory subunit 3)
- NAP1L1 (nucleosome assembly protein 1 like 1)
- MDM2 (MDM2 proto-oncogene)
- MARCHF6 (membrane associated ring-CH-type finger 6)
- RERE (arginine-glutamic acid dipeptide repeats)
- BIRC6 (baculoviral IAP repeat containing 6)
- EIF4A2 (eukaryotic translation initiation factor 4A2)
- TRIO (trio Rho guanine nucleotide exchange factor)
- PTMA (prothymosin alpha)
- TAS2R14 (taste 2 receptor member 14)
- CRIM1 (cysteine rich transmembrane BMP regulator 1)
- SMC4 (structural maintenance of chromosomes 4)
- LUC7L3 (LUC7 like 3 pre-mRNA splicing factor)
- SLC2A3 (solute carrier family 2 member 3)
- ADIPOR2 (adiponectin receptor 2)
- SMYD3 (SET and MYND domain containing 3)
- H1-0 (H1.0 linker histone)
- DYNC1H1 (dynein cytoplasmic 1 heavy chain 1)
- HSP90B1 (heat shock protein 90 beta family member 1)
- RBM39 (RNA binding motif protein 39)
- FUS (FUS DNA/RNA binding protein)
- PRKDC (protein kinase, DNA-activated, catalytic subunit)
- HNRNPH1 (heterogeneous nuclear ribonucleoprotein H1)
- AHNAK (AHNAK nucleoprotein)
- POU2F1 (POU class 2 homeobox 1)
- ROBO2 (roundabout guidance receptor 2)
- HERC4 (HECT and RLD domain containing E3 ubiquitin protein ligase 4)
- OGA (O-GlcNAcase)
- RPLP1 (ribosomal protein lateral stalk subunit P1)
- PUM2 (pumilio RNA binding family member 2)
- LRRTM4 (leucine rich repeat transmembrane neuronal 4)
- AGAP1 (ArfGAP with GTPase domain, ankyrin repeat and PH domain 1)
- WSB1 (WD repeat and SOCS box containing 1)
- SPAG9 (sperm associated antigen 9)
- XPO1 (exportin 1)
- ECT2 (epithelial cell transforming 2)
- AP3B1 (adaptor related protein complex 3 subunit beta 1)
- RPL38 (ribosomal protein L38)
- NF1 (neurofibromin 1)
- ZNF292 (zinc finger protein 292)
- LRPPRC (leucine rich pentatricopeptide repeat containing)
- NEK7 (NIMA related kinase 7)
- TENM3 (teneurin transmembrane protein 3)
- NEBL (nebulette)
- CANX (calnexin)
- USP34 (ubiquitin specific peptidase 34)
- RPS24 (ribosomal protein S24)
- ZFAND3 (zinc finger AN1-type containing 3)
- AFF4 (ALF transcription elongation factor 4)
- LARS1 (leucyl-tRNA synthetase 1)
- CMIP (c-Maf inducing protein)
- TBL1XR1 (TBL1X/Y related 1)
- YES1 (YES proto-oncogene 1, Src family tyrosine kinase)
- PTGES3 (prostaglandin E synthase 3)
- PLEKHA5 (pleckstrin homology domain containing A5)
- ZSWIM6 (zinc finger SWIM-type containing 6)
- YEATS2 (YEATS domain containing 2)
- HSPA5 (heat shock protein family A (Hsp70) member 5)
- RBM25 (RNA binding motif protein 25)
- ANKHD1 (ankyrin repeat and KH domain containing 1)
- TPX2 (TPX2 microtubule nucleation factor)
- CSE1L (chromosome segregation 1 like)
- ZNF207 (zinc finger protein 207)
- KIF5B (kinesin family member 5B)
- DCBLD2 (discoidin, CUB and LCCL domain containing 2)
- UBE2E2 (ubiquitin conjugating enzyme E2 E2)
- CEP192 (centrosomal protein 192)
- MARK3 (microtubule affinity regulating kinase 3)
- TNPO1 (transportin 1)
- KDM3A (lysine demethylase 3A)
- TEAD1 (TEA domain transcription factor 1)
- ARL6IP1 (ARL6 interacting reticulophagy regulator 1)
- ADGRG6 (adhesion G protein-coupled receptor G6)
- FEZ2 (fasciculation and elongation protein zeta 2)
- IGF2BP3 (insulin like growth factor 2 mRNA binding protein 3)
- RAD51B (RAD51 paralog B)
- EZH2 (enhancer of zeste 2 polycomb repressive complex 2 subunit)
- NUP98 (nucleoporin 98 and 96 precursor)
- NCAPD2 (non-SMC condensin I complex subunit D2)
- HNRNPU (heterogeneous nuclear ribonucleoprotein U)
- PIK3CB (phosphatidylinositol-4,5-bisphosphate 3-kinase catalytic subunit beta)
- SPDYA (speedy/RINGO cell cycle regulator family member A)
- DDX46 (DEAD-box helicase 46)
- RAB1A (RAB1A, member RAS oncogene family)
- RPS21 (ribosomal protein S21)
- CHD4 (chromodomain helicase DNA binding protein 4)
- CKAP5 (cytoskeleton associated protein 5)
- NASP (nuclear autoantigenic sperm protein)
- NUFIP2 (nuclear FMR1 interacting protein 2)
- RPL35A (ribosomal protein L35a)
- TOP2A (DNA topoisomerase II alpha)
- RPS27A (ribosomal protein S27a)
- SPATS2 (spermatogenesis associated serine rich 2)

Gene list: AZD1390_A-427
AZD1390 perturbation in A-427 cell line (Tahoe Therapeutics)
